# CPC015 ASC 24H-nsc 663284-10.0

Organism: Homo sapiens
Source: Enrichr library LINCS L1000 Chem Pert
Set type: genes differentially expressed after treatment with a drug or compound
Resource: https://clue.io/

Up-regulated or higher (35):
SH3BP5 DTNB UBQLN2 PTK2B ATXN10 MELK FOXC2 HSP90B1 IGHM ZNF586 EMC7 APOE CNMD BCKDK DICER1 BCL10 PTMA GYS1 G3BP1 ALDOB JPT2 CEP83 SLC5A6 DTL CCND1
C11orf71 PLXNB2 STIMATE CHMP6 ALDH3A2 BSPRY SMC1A CDC40 NR4A2 CHMP4A

Down-regulated or lower (17):
- BCLAF1 (BCL2 associated transcription factor 1)
- FMO5 (flavin containing dimethylaniline monoxygenase 5)
- PRX (periaxin)
- ZNHIT3 (zinc finger HIT-type containing 3)
- RPL18 (ribosomal protein L18)
- CLN5 (CLN5 lysosomal BMP synthase)
- PLXNA1 (plexin A1)
- AHCYL2 (adenosylhomocysteinase like 2)
- TSEN2 (tRNA splicing endonuclease subunit 2)
- RAB27A (RAB27A, member RAS oncogene family)
- PKLR (pyruvate kinase L/R)
- SLC25A16 (solute carrier family 25 member 16)
- RGS5 (regulator of G protein signaling 5)
- B4GALT7 (beta-1,4-galactosyltransferase 7)
- SIKE1 (suppressor of IKBKE 1)
- API5 (apoptosis inhibitor 5)
- EEF1A1 (eukaryotic translation elongation factor 1 alpha 1)
